Organism: Homo sapiens
Source: Enrichr library LINCS L1000 Chem Pert
Set type: genes differentially expressed after treatment with a drug or compound
Resource: https://clue.io/

Up-regulated or higher (63):
FERMT2, IGHM, ZNF586, C5, AP3B1, ZNF83, ZNF821, CDH4, NREP, NAXD, POLE2, CDH3, NXT1, FRS3, DICER1, BATF, HSP90B1, ZNF287, CTSB, JUN, CNTN1, CDHR1, CFAP410, PYY, PROM1,
ASRGL1, COQ8A, PYGL, KLK13, PDIA5, PRB1, CTBP2, HTR3A, CCL25, HSPH1, H1-10, DHRS2, CASP10, GBE1, HSD17B11, MELK, CNKSR1, AP2S1, RITA1, SSBP2, DKK3, PHGDH, GHITM, WIPI1, BSPRY,
HNRNPH2, PRKAG2, ENSA, ARHGEF6, PSMD10, DSG2, HERC6, NFIB, MCOLN1, ACTN2, AP3D1, DVL1, FOXG1

Down-regulated or lower (54):
- AAGAB (alpha and gamma adaptin binding protein)
- ACSBG1 (acyl-CoA synthetase bubblegum family member 1)
- ADRB3 (adrenoceptor beta 3)
- AHCYL2 (adenosylhomocysteinase like 2)
- ALOX5AP (arachidonate 5-lipoxygenase activating protein)
- AMDHD2 (amidohydrolase domain containing 2)
- AOX1 (aldehyde oxidase 1)
- ARHGAP26 (Rho GTPase activating protein 26)
- ATP6V1D (ATPase H+ transporting V1 subunit D)
- B4GALNT1 (beta-1,4-N-acetyl-galactosaminyltransferase 1)
- BABAM2 (BRISC and BRCA1 A complex member 2)
- BAD (BCL2 associated agonist of cell death)
- BLCAP (BLCAP apoptosis inducing factor)
- CD7 (CD7 molecule)
- CDC42EP4 (CDC42 effector protein 4)
- CEP135 (centrosomal protein 135)
- CFLAR (CASP8 and FADD like apoptosis regulator)
- CLASP2 (cytoplasmic linker associated protein 2)
- COL4A3 (collagen type IV alpha 3 chain)
- DDR1 (discoidin domain receptor tyrosine kinase 1)
- DDR2 (discoidin domain receptor tyrosine kinase 2)
- DIPK2B (divergent protein kinase domain 2B)
- DTNB (dystrobrevin beta)
- ELAVL1 (ELAV like RNA binding protein 1)
- ELP4 (elongator acetyltransferase complex subunit 4)
- EPS8 (EGFR pathway substrate 8, signaling adaptor)
- FOXM1 (forkhead box M1)
- FRS2 (fibroblast growth factor receptor substrate 2)
- GATA1 (GATA binding protein 1)
- GATA3 (GATA binding protein 3)
- GPATCH1 (G-patch domain containing 1)
- HAT1 (histone acetyltransferase 1)
- HUS1 (HUS1 checkpoint clamp component)
- INO80B (INO80 complex subunit B)
- IPO13 (importin 13)
- IPO7 (importin 7)
- IPO9 (importin 9)
- ITGB3 (integrin subunit beta 3)
- ITGB4 (integrin subunit beta 4)
- LINC00472 (long independently transcribed non-coding RNA 472)
- LYRM9 (LYR motif containing 9)
- NMT1 (N-myristoyltransferase 1)
- NPBWR2 (neuropeptides B and W receptor 2)
- NQO2 (N-ribosyldihydronicotinamide:quinone dehydrogenase 2)
- NR2F6 (nuclear receptor subfamily 2 group F member 6)
- NRF1 (nuclear respiratory factor 1)
- OSBPL7 (oxysterol binding protein like 7)
- PAN2 (poly(A) specific ribonuclease subunit PAN2)
- PMP22 (peripheral myelin protein 22)
- SKIC2 (SKI2 subunit of superkiller complex)
- TXNRD1 (thioredoxin reductase 1)
- UBE3C (ubiquitin protein ligase E3C)
- WASHC3 (WASH complex subunit 3)
- XBP1 (X-box binding protein 1)

Set: CPC001 HCC515 6H-geldanamycin-10.0
